Organism: Homo sapiens
Source: CM4AI KOLF21J CRISPRi Gene Perturbation Atlas, Harmonizome

Up-regulated genes (220):
C1orf87, CTSS, HMX3, NELL1, RBBP8NL, GLRA1, CCDC125, PCDHGA3, GORASP2, STKLD1, PDGFB, NLRP5, RD3, MCHR2, LANCL3, CHUK, IL17D, ZNF526, MYEOV, PLA2G4E, SLC25A34, ACRV1, CGB7, CITED1, OR52E4,
ETNPPL, PGBDF, DCAF4L1, ADRA1B, PABPN1L, DUOX2, SMLR1, C7, SPACA1, GATA1, SLC6A1, H2BK1, DAO, INSRR, C20orf144, SPAG16, CIITA, MRPL4, TOPAZ1, SRSF12, MEOX1, PLA2G4B, GIP, ADGRE1, TGM7,
OC90, ONECUT3, NCR3LG1, GRM6, OSGIN1, MAGEB10, CYBB, OLAH, ECM1, OR6B1, ROS1, CLNK, SLC33A1, EXOC3L1, CPHXL, LOC124903372, PTPN22, RAG2, C5orf46, GRAPL, OR56A4, CAPN14, CDKN2A, ZNF273, TRIM74,
TPSD1, SAMD15, HEPN1, GFI1B, DHX38, IL22RA1, HAL, IL1R1, KLK11, SEC23IP, EIF3CL, CAMK2B, FFAR4, EZHIP, TGFB3, FOSB, ADRA1A, IL9R, SMYD1, TGM3, OPTC, HSD17B1, H1-8, OR13G1, NRROS,
RAX2, TFG, VDAC1, FGF16, IL17B, MAG, GOLGA8N, TMPRSS3, FAM151A, EYA2, SLC10A6, DOK7, NLRP12, H3-7, PRR18, CD14, MFAP5, TMPRSS11D, KCNJ9, SPATA9, FAM153A, DLX2, TPTE, TTC36, UNC93A,
MSX1, OR11A1, FCN3, IRF4, COXFA4L3, FRG2C, FOXQ1, POLR1E, ASTL, LEP, BICRA, PRR22, RNF222, GCGR, CRYM, EIF4E1B, NFKBIB, SHBG, MUC16, SLC10A5, ATOH1, SLC2A2, TLR4, ERAP2, SLC7A14,
PTP4A1, OR10A2, WNT9B, BTC, WEE2, C1orf146, REEP1, DDX24, GOLGA8O, ATG10, APOL6, AKR1C2, CLEC4D, MRTO4, PLXNB1, FOXC2, DRP2, ALOX12, ALPK2, TMEM270, UBE2U, DNTT, KIF4B, POF1B, RELL2,
HEY2, GALNT15, SURF2, RSPO3, OR52P1, TRAF3IP3, MADCAM1, ZNF835, DEFB131B, CD6, LAMP3, AIPL1, CCR3, TONSL, LDHC, GPR156, MSMP, PHOSPHO2, NFE2L1, ZNF670, YPEL4, SGK3, GPBAR1, CARD9, MYBPC3,
ISLR2, DNAAF1, TUBA3E, IL26, MYOT, UCP3, TIMD4, RERGL, CDK11B, TRPV3, POU3F2, HRG, UTS2R, CH25H, PLK3, SLC6A18, LY6G6D, HSF4, NPHS2, TYRP1

Silenced gene: EIF2A
